Gene list: RPRD2
Organism: Homo sapiens
Source: Harmonizome dataset CM4AI KOLF21J CRISPRi Gene Perturbation Atlas
Set type: gene perturbation
Association: gene-gene perturbation associations by differential expression of gene A following perturbation of gene B
Measurement: gene expression by RNA-seq
regulation of nuclear pre-mRNA domain containing 2.  (NCBI Entrez Gene Database, 23248)

Increased expression (352):
MYO1A, ELOA2, IL1A, PLPP4, RDH12, GMFG, KRT17, CPB1, KCNK2, MYH2, NPPA, TMOD4, ROM1, IZUMO3, ADGRE3, CARD14, LGALS14, CD274, PFKFB1, CLEC6A, DDX4, AADACL3, SYTL5, CSAG2, ADTRP,
LGALS4, THEM6, PAX3, ACR, SLC22A14, OIT3, COL19A1, NKX2-5, FOXD4, ZC2HC1B, MRGPRX1, RHOJ, MNX1, FAM3D, HBA2, CLEC2A, NLRP3, LPA, LANCL3, SERPINC1, GNA15, CLCNKB, IGDCC3, LIX1, CETP,
RERGL, KCNJ10, MT1A, TMEM156, BPIFC, PTPRG, PTCRA, KCNK15, IFIT3, TLE6, VSX2, PPP1R3G, DNAJB6, PPEF2, FOXR1, SFTPB, TBX19, CCNB3, DDN, HGD, LCN15, BTLA, FOXA2, ZNF665, FAM221B,
SLC39A5, SLC16A6, FNDC7, ADH1A, TLX3, TNFSF18, MFAP5, ALPK2, PECAM1, LYNX1, CRX, UGT1A7, MISP, SPACA5, SLC5A11, KCNU1, LOC102724877, CCDC116, SENP7, ALDH8A1, SRPX2, SGCZ, STK31, ACY3, CRB1,
TMEM200C, ATOH7, CPLX3, UBE2NL, ALB, LY86, HMX3, CSNK2A3, FGF4, FAM209A, ROPN1L, FCRLB, SIGLEC15, USP18, DLX2, PLAC8, SELP, IDI2, NCR3, SVOP, CHRNA2, COXFA4L3, TREX2, IGSF22, C2CD4A,
PCDHGA3, MLN, CYP26B1, FRG2C, ZCCHC12, ACER1, PTPA, TMEM271, MGP, SMIM35, LMX1B, CD8B2, CLEC18A, CNGB1, WASL-DT, STRIT1, FAM240C, COXFA4L2, IHO1, CLEC20A, TBXT, CD24, CD27, CLXN, CDH22,
CCNI2, CYP2D6, CLEC1A, NFILZ, CIMIP2A, CBX8, C12orf57, TSNAXIP1, TSPAN32, RSAD2, VCX3B, TCEA3, GFI1B, PDCD1, IGFBP4, SCGB1A1, SPTBN5, BARX2, MYOC, OR3A1, KCNC2, TLR7, ME2, TUBB2A, PIWIL1,
IL6, PRSS56, ADGRF4, AQP7, DLK2, KLF1, EPX, RNASE11, SERINC4, SLC6A12, CSAG1, ACE2, BLNK, CERKL, NR1I3, CLDN34, PCDHGC4, PRSS51, ERICH6, GJC3, CHD2, PSMB6, ZNF616, GPATCH8, CORIN,
MKX, DNM3, TNFAIP6, HTRA3, NBPF1, SFT2D1, ATP8B2, PPP4R1, AGAP3, RNASEH1, FAM169A, FAM78A, NEBL, KIFC3, RALA, CRABP1, CD200, LDHAL6A, INHBB, SHC2, HPS1, SPN, MTCL1, IGFBP2, CHRNB4,
ANKRD53, ADK, CHD7, TMEM150B, TNIK, TSGA13, TRAPPC10, MBD1, CASQ1, C22orf31, ANKIB1, RYR2, MDGA2, GAL, BCL2L14, RAB15, RORA, FBXL2, PCP4, RIPOR2, PTCHD4, ABCD4, INPP4A, ZFP1, NF1,
SEL1L, ZKSCAN7, APELA, ARAP3, DMKN, GDPD1, PRKG1, MYL11, INA, NUMA1, SRP72, COPS2, RBM8A, BTBD1, CCDC80, OPTN, TCN2, RIF1, EDNRB, PDPN, RNF168, ATP6V1H, C1D, GALNT7, RGS6,
ELAVL1, ATP5F1B, POLE4, EIF1AD, GARIN5A, BSG, FBXL7, CLEC4A, TMEM131, RNASE1, TMEM50A, CUL2, GNAI1, CKAP4, GRB2, TTLL5, GPN3, DUSP19, NRDC, MEST, COPE, PARP10, HYKK, TAGLN, GMPR,
DHX57, TTC6, MRPS23, COX14, CALM1, TMTC1, LIPT2, RP2, UBE2D1, EIF4G1, FHL2, LUC7L3, SHCBP1, GARS1, CAPZA2, SARS1, RASGRF2, PIGO, WARS2, TMEM70, ZNF844, ERBB2, UQCRH, TPST2, BTF3L4,
IPO5, INAFM2, CHST1, MSH3, PLTP, CDH20, SUMO1, PGPEP1, DOHH, DHCR24, KLC1, CSNK1D, ZNF706, MRPL45, ACAD8, MCF2L, DYSF, NDST3, HELZ, COL12A1, CDKL3, PSMC1, CHMP3, COX4I1, ENTPD1,
CRYBB1, AHRR

Decreased expression (206):
CADM2, MZT2B, TNC, OR2A42, RIMS2, VSTM5, SLC44A4, GBX1, DAAM2, SLC2A11, FAM43B, CHI3L2, GALNT9, RPRD2, MRPL35, TTF2, SPDYE2B, SOWAHD, IQGAP3, PRDM6, CACNG2, SLC12A5, FADS1, ARMCX5, ZNF572,
UGGT2, TBX20, HSD3B7, ZDHHC3, NME5, SIGLEC10, FYB2, C1QTNF1, DRC1, RPL36, ATR, GLRA2, TEKTIP1, RASL11A, TNFAIP3, PTGDS, KCNT2, RPLP1, THOC5, RPS28, CSMD1, AGER, IL1RAP, AIG1, SLC16A13,
SCN4A, TMEM79, RHPN1, IGF1, MYCL, SPAG16, MCTP2, ZNF814, CRYZL2P-SEC16B, CCDC8, ALG1L2, GALNT17, WASHC3, PHPT1, RPS29, PPIP5K1, COL4A5, CCDC71L, NUCKS1, MINDY3, TET1, ZNF347, EVA1C, MRAP2, TAF11,
ZNG1F, BCL2L12, PRPF31, RUVBL1, GRAMD1A, TRMT10C, MON1B, SERHL2, RPH3AL, MYORG, FAM131B, OXTR, KALRN, MPHOSPH9, CCDC102B, TMED4, ANXA2, TSSK6, SAXO4, SLC37A2, TMEM17, IL18, SAMSN1, GOSR2, OBSCN,
HEXA, DPH1, NPAT, CHURC1, SERPING1, RPL35, RNF212, SHOC1, ZNF624, CHCHD6, DCAF1, ESRRB, SEC14L5, CLCN2, PRICKLE2, CBX1, KIF5C, CBY1, GTF2IRD2B, ZRANB2, GMPR2, COA4, RAVER2, RPL30, SMTNL2,
LPAR6, ANKFN1, ADARB2, TRMT61A, SPDYE2, PGM3, PCDHB5, KLC2, ALMS1, ST3GAL1, KIF13A, UQCC2, ID2, KLK1, ZNF544, ATPAF1, CLSPN, GGNBP2, INSL3, PRTFDC1, GMEB1, CBX5, CGGBP1, LYSET, PCDH11X,
MFAP3, ENOSF1, MTHFSD, MAPK12, CLCN5, R3HDM2, INVS, HARBI1, AGPAT2, GRID2, PNPT1, RAD9A, FIGN, SYDE2, C19orf33, DYNLT2B, KATNIP, CBS, GEN1, PHLDA2, SORCS1, CYB561D2, COMMD6, PITPNA, VPS53,
BCKDHB, TENT4A, PLD2, INTS10, CAVIN4, GPX3, ACAA1, IL3RA, SERPINF1, ARHGEF18, RPL27A, SNRNP25, MED29, SYN3, IPO7, CFDP1, PARM1, NDUFB1, CDC40, PLCL2, GANAB, SPMIP6, PNCK, CPNE7, TMEM191C,
SPOCD1, TRIL, C8orf88, AARD, RFX2, TMEM116
